# BE-16-UV45_0.1uM

Organism: Homo sapiens
Source: Harmonizome dataset NIBR DRUG-seq U2OS MoA Box Gene Expression Profiles
Set type: drug perturbation
Association: gene-drug perturbation associations by differential expression of gene following drug perturbation
Measurement: gene expression by RNA-seq

Dose=0.1uM (Novartis)

Increased expression (4):
MRPL52, MYL2, TMEM258, MYL6

Decreased expression (3):
- ATMIN (ATM interactor)
- VPS45 (vacuolar protein sorting 45 homolog)
- SRSF10 (serine and arginine rich splicing factor 10)
